Organism: Homo sapiens
Source: Harmonizome dataset Tahoe Therapeutics Tahoe 100M Perturbation Atlas
Set type: drug perturbation
Association: gene-drug perturbation associations by differential expression of gene following drug perturbation
Measurement: gene expression by RNA-seq

Increased expression (100):
- GBE1 (1,4-alpha-glucan branching enzyme 1)
- EEF2 (eukaryotic translation elongation factor 2)
- EFNA5 (ephrin A5)
- AGAP1 (ArfGAP with GTPase domain, ankyrin repeat and PH domain 1)
- PGK1 (phosphoglycerate kinase 1)
- VIM (vimentin)
- LIMCH1 (LIM and calponin homology domains 1)
- PRELID2 (PRELI domain containing 2)
- RPL4 (ribosomal protein L4)
- NHS (NHS actin remodeling regulator)
- MCL1 (MCL1 apoptosis regulator, BCL2 family member)
- NCOR2 (nuclear receptor corepressor 2)
- FLNA (filamin A)
- GPC6 (glypican 6)
- ZC3HAV1 (zinc finger CCCH-type containing, antiviral 1)
- PTEN (phosphatase and tensin homolog)
- DNER (delta/notch like EGF repeat containing)
- HNRNPA1 (heterogeneous nuclear ribonucleoprotein A1)
- SDK1 (sidekick cell adhesion molecule 1)
- KMT2C (lysine methyltransferase 2C)
- PKM (pyruvate kinase M1/2)
- RPS12 (ribosomal protein S12)
- IGFBP3 (insulin like growth factor binding protein 3)
- MYH9 (myosin heavy chain 9)
- CTBP2 (C-terminal binding protein 2)
- RPL3 (ribosomal protein L3)
- NALF1 (NALCN channel auxiliary factor 1)
- GPRC5A (G protein-coupled receptor class C group 5 member A)
- AUTS2 (activator of transcription and developmental regulator AUTS2)
- HERC4 (HECT and RLD domain containing E3 ubiquitin protein ligase 4)
- NFE2L1 (NFE2 like bZIP transcription factor 1)
- KMT2E (lysine methyltransferase 2E (inactive))
- SRRM2 (serine/arginine repetitive matrix 2)
- MARCHF1 (membrane associated ring-CH-type finger 1)
- CD44 (CD44 molecule (IN blood group))
- RAD51B (RAD51 paralog B)
- PRKN (parkin RBR E3 ubiquitin protein ligase)
- CRIM1 (cysteine rich transmembrane BMP regulator 1)
- NHSL1 (NHS like 1)
- ASCC3 (activating signal cointegrator 1 complex subunit 3)
- FAM13A (family with sequence similarity 13 member A)
- LOC112694756 (uncharaterized LOC112694756)
- YWHAG (tyrosine 3-monooxygenase/tryptophan 5-monooxygenase activation protein gamma)
- TNIP1 (TNFAIP3 interacting protein 1)
- DYNC1H1 (dynein cytoplasmic 1 heavy chain 1)
- GRB10 (growth factor receptor bound protein 10)
- NUP58 (nucleoporin 58)
- BIRC6 (baculoviral IAP repeat containing 6)
- MACF1 (microtubule actin crosslinking factor 1)
- ADAMTS6 (ADAM metallopeptidase with thrombospondin type 1 motif 6)
- DDX60 (DExD/H-box helicase 60)
- PPFIA4 (PPFI scaffold protein A4)
- MAML3 (mastermind like transcriptional coactivator 3)
- RPL37A (ribosomal protein L37a)
- AP1S3 (adaptor related protein complex 1 subunit sigma 3)
- DTNA (dystrobrevin alpha)
- NBAS (NBAS subunit of NRZ tethering complex)
- CTIF (cap binding complex dependent translation initiation factor)
- P4HB (prolyl 4-hydroxylase subunit beta)
- PPP1R15A (protein phosphatase 1 regulatory subunit 15A)
- SLC2A1 (solute carrier family 2 member 1)
- DST (dystonin)
- TGFBR1 (transforming growth factor beta receptor 1)
- DENND1A (DENN domain containing 1A)
- MGAT5 (alpha-1,6-mannosylglycoprotein 6-beta-N-acetylglucosaminyltransferase)
- BNIP3L (BCL2 interacting protein 3 like)
- ANKRD36 (ankyrin repeat domain 36)
- APP (amyloid beta precursor protein)
- MTR (5-methyltetrahydrofolate-homocysteine methyltransferase)
- COPA (coat protein complex I subunit alpha)
- SET (SET nuclear proto-oncogene)
- PYGL (glycogen phosphorylase L)
- TPM3 (tropomyosin 3)
- STC2 (stanniocalcin 2)
- ANKRD11 (ankyrin repeat domain 11)
- TNFAIP3 (TNF alpha induced protein 3)
- HSPA8 (heat shock protein family A (Hsp70) member 8)
- SPTAN1 (spectrin alpha, non-erythrocytic 1)
- RIGI (RNA sensor RIG-I)
- SHANK2 (SH3 and multiple ankyrin repeat domains 2)
- SEMA3A (semaphorin 3A)
- FLNB (filamin B)
- ZMIZ1 (zinc finger MIZ-type containing 1)
- GIGYF2 (GRB10 interacting GYF protein 2)
- KDM4C (lysine demethylase 4C)
- AKT3 (AKT serine/threonine kinase 3)
- CREB5 (cAMP responsive element binding protein 5)
- IMMP2L (inner mitochondrial membrane peptidase subunit 2)
- ESYT2 (extended synaptotagmin 2)
- CITED2 (Cbp/p300 interacting transactivator with ED-rich tail 2)
- SCD (stearoyl-CoA desaturase)
- SPTBN1 (spectrin beta, non-erythrocytic 1)
- CAMTA1 (calmodulin binding transcription activator 1)
- HNRNPU (heterogeneous nuclear ribonucleoprotein U)
- MAP4K4 (mitogen-activated protein kinase kinase kinase kinase 4)
- HLA-A (major histocompatibility complex, class I, A)
- SMOC1 (SPARC related modular calcium binding 1)
- MBNL2 (muscleblind like splicing regulator 2)
- HDAC4 (histone deacetylase 4)
- MSN (moesin)

Decreased expression (100):
GAPDH TXNRD1 GDA CYP1B1 CD55 TFPI2 CDH11 NAMPT FTL TM4SF1 HSP90B1 PTMA PDLIM5 RPS6 NUCKS1 SLC7A11 KYNU RPL12 SPOCK1 HSPA5 RPLP1 COL8A1 PLCB1 ATP2B1 SLC39A8
CANX RPLP0 TNPO1 TGFBI SLC7A2 COL5A2 NCOA7 UBC RGS2 CXCL8 SRGN SMYD3 ATP5F1B EIF4A1 BASP1 SH3KBP1 TMSB10 PHLDB2 NEK7 EIF1 DPP10 ZBTB38 BZW1 ASPH NT5C2
YBX3 NPM1 RAB10 PTGR1 NRCAM RAB3B RPS24 PABPC1 SLC25A5 ASH1L TMX4 LPGAT1 RBM39 IER3 RPL23 WSB1 ABCC2 RPL19 FTH1 HSPD1 HSP90AA1 RHEB VDAC1 SLC44A1 TKT
SOX4 TAF1D S100A10 PRDX1 AKR1C1 PLEKHA5 COL4A5 RTN1 ERC2 TAX1BP1 MT2A GRAMD1B RPL32 BMERB1 CLU CSGALNACT1 RPS19 AKR1C2 TENM3 P3H2 B2M PCBP3 NF1 EIF5B PHF20

Set: Flumatinib (mesylate)_NCI-H460
Flumatinib (mesylate) perturbation in NCI-H460 cell line (Tahoe Therapeutics)
